Gene list: CPC020 A549 6H-aminolevulinic acid-10.0
Species: Homo sapiens
Database: Enrichr library LINCS L1000 Chem Pert
Set type: genes differentially expressed after treatment with a drug or compound
Resource: https://clue.io/

Up-regulated or higher (66):
EHD2 P2RY14 TIPARP RELB CTSE CASP1 EDEM1 HS3ST3A1 HOXB8 LMF2 PTPN12 CDK19 MAGI1 XPNPEP1 SLC14A2 BTBD2 CCDC59 TRIM13 APLNR ARFIP1 PRCP CIAPIN1 MAGEB2 CH25H ERG28
DMWD NPHS1 NOP14-AS1 ADSL NTRK2 CAPN1 FGF14 IGFBP1 C11orf71 PLS1 MBNL1 IDH3A P2RY2 IFI44L ZWINT TRPM3 APOBEC3A MOG CCDC25 FGA ARID4B CYTH1 AURKA TRAF5 SLC5A6
ARID5B ITGA2 DRD1 PDGFA AFF3 LEPR CYP1A2 DBP CCHCR1 LGI1 ZNF451 CYP51A1 CCNB2 NRG1 CORIN GRIA3

Down-regulated or lower (76):
- ATXN7L1 (ataxin 7 like 1)
- RAC2 (Rac family small GTPase 2)
- TSPAN4 (tetraspanin 4)
- KAZN (kazrin, periplakin interacting protein)
- CDHR1 (cadherin related family member 1)
- ASS1 (argininosuccinate synthase 1)
- GABRP (gamma-aminobutyric acid type A receptor subunit pi)
- RPL23AP7 (ribosomal protein L23a pseudogene 7)
- NPR2 (natriuretic peptide receptor 2)
- GOLGB1 (golgin B1)
- CD36 (CD36 molecule (CD36 blood group))
- B4GALT1 (beta-1,4-galactosyltransferase 1)
- VIPAS39 (VPS33B interacting protein, apical-basolateral polarity regulator, spe-39 homolog)
- API5 (apoptosis inhibitor 5)
- ARMC9 (armadillo repeat containing 9)
- IGFBP6 (insulin like growth factor binding protein 6)
- PPWD1 (peptidylprolyl isomerase domain and WD repeat containing 1)
- PGGT1B (protein geranylgeranyltransferase type I subunit beta)
- CYP3A43 (cytochrome P450 family 3 subfamily A member 43)
- PEBP1 (phosphatidylethanolamine binding protein 1)
- GNB1 (G protein subunit beta 1)
- CLDN7 (claudin 7)
- CRYGC (crystallin gamma C)
- FKBP4 (FKBP prolyl isomerase 4)
- VAV3 (vav guanine nucleotide exchange factor 3)
- CDK10 (cyclin dependent kinase 10)
- ASRGL1 (asparaginase and isoaspartyl peptidase 1)
- DNAJC4 (DnaJ heat shock protein family (Hsp40) member C4)
- ARHGAP35 (Rho GTPase activating protein 35)
- CTRB2 (chymotrypsinogen B2)
- PXN (paxillin)
- CARMIL1 (capping protein regulator and myosin 1 linker 1)
- GUF1 (GTP binding elongation factor GUF1)
- BLOC1S1 (biogenesis of lysosomal organelles complex 1 subunit 1)
- AGER (advanced glycosylation end-product specific receptor)
- PLSCR2 (phospholipid scramblase 2)
- SLC29A1 (solute carrier family 29 member 1 (Augustine blood group))
- EFCAB11 (EF-hand calcium binding domain 11)
- ARHGEF4 (Rho guanine nucleotide exchange factor 4)
- TFDP1 (transcription factor Dp-1)
- AFF1 (ALF transcription elongation factor 1)
- NOSIP (nitric oxide synthase interacting protein)
- PROS1 (protein S)
- CDKN2D (cyclin dependent kinase inhibitor 2D)
- ARF6 (ARF GTPase 6)
- EIF2B3 (eukaryotic translation initiation factor 2B subunit gamma)
- AKT1 (AKT serine/threonine kinase 1)
- BET1 (Bet1 golgi vesicular membrane trafficking protein)
- SLC38A6 (solute carrier family 38 member 6)
- DOCK9 (dedicator of cytokinesis 9)
- PLXNA1 (plexin A1)
- NQO2 (N-ribosyldihydronicotinamide:quinone dehydrogenase 2)
- RNASEH2A (ribonuclease H2 subunit A)
- ITGB2 (integrin subunit beta 2)
- HESX1 (HESX homeobox 1)
- AKR1C1 (aldo-keto reductase family 1 member C1)
- ERGIC3 (ERGIC and golgi 3)
- ARHGAP25 (Rho GTPase activating protein 25)
- AQP1 (aquaporin 1 (Colton blood group))
- FDFT1 (farnesyl-diphosphate farnesyltransferase 1)
- LHCGR (luteinizing hormone/choriogonadotropin receptor)
- ZNF816 (zinc finger protein 816)
- TMEM258 (transmembrane protein 258)
- LYRM1 (LYR motif containing 1)
- SH3BP5 (SH3 domain binding protein 5)
- ERLIN1 (ER lipid raft associated 1)
- ZNF862 (zinc finger protein 862)
- AGPAT4 (1-acylglycerol-3-phosphate O-acyltransferase 4)
- ECEL1 (endothelin converting enzyme like 1)
- NR0B1 (nuclear receptor subfamily 0 group B member 1)
- BTBD7 (BTB domain containing 7)
- KCNJ12 (potassium inwardly rectifying channel subfamily J member 12)
- SIKE1 (suppressor of IKBKE 1)
- EPAS1 (endothelial PAS domain protein 1)
- CIZ1 (CDKN1A interacting zinc finger protein 1)
- ZNF814 (zinc finger protein 814)
